fluoxetine mus musculus gpl1261 gds2803 chdir
Mus musculus, Enrichr library Drug Perturbations from GEO 2014

Study: GDS2803
Set type: genes differentially expressed after treatment with a drug or compound
Resource: http://www.ncbi.nlm.nih.gov/geo/

Up-regulated or higher (281):
Serpina3n, Efr3a, Skil, Rpl7a, Tspan13, Snap47, Pde2a, Ddah1, Mdh1, Tuba1a, Atp6v1e1, Ndufv3, Prdx6, Gm13363, Dynll1, Atp6v1a, Ctsb, Mrpl39, Klhl2, Rps29, Ctss, Ddr1, Klf9, Scd2, Bdnf,
Slc25a3, Gfap, LOC100048117, Actb, Rpl41, Kif5c, Psap, LOC100503721, Aplp1, Fabp5, Dynlt3, Calr, Grp, Gng3, Dhrs1, Rhob, App, Nrep, Rpl22, Tagln3, Arpp21, Gm8894, Fkbp1a, Syn1, Rpl39-ps1,
Map1lc3a, Hycc2, Napb, Prnp, Timp2, Aqp4, H3f3b, B2m, Gm6788, Cst3, Ndufc2, Smim48, Hspa8, Sh3bgrl3, Nme1, Scg2, Prkar1b, Eif4g2, Ndufa1, Calm1, Hsp90aa1, Cap1, Hnrnpab, RAB1, Rgs2,
Acvr1c, Nefl, Atp6v0c, Nop10, Pcdh8, Ubqln2, C1qb, Tubb4b, Hsbp1, Ywhab, Cd81, Sorl1, Atp6v1d, Pebp1, Hsph1, Lingo1, Vgf, Chchd2l2, Cox7a2, Atp6ap2, Cox6a1, Fdft1, Atp5f1d, Apcdd1, Gm3150,
Csf1r, Cnn3, Bcas1, Odc1, Bsg, Cfl1, Snap91, Srp14, Atp1b2, Clu, Ier5, Mfap3l, Cox5b, Lrpap1, Ly6e, Slc4a10, Syne1, Matn2, Ubc, Dner, Rpl10, Chchd2, Slc1a2, Ywhag, Slc20a1,
Nsf, S100a6, Pfn2, Hpcal4, Arpc2, Tamalin, Stmn4, Tanc1, Ube2e3, Rtn3, Itgb8, Kcnk1, Smim14, Cpe, GM3601, Dnaja1, Uchl1, Cplx2, Sat1, Rasgrp1, Ednrb, Myl12b, Npcd, Cdc42, Fscn1,
Nefm, Ndufc1, Gja1, Atp1b1, Snca, Lgals1, Ttr, Rpl34, Rgs4, Ndufb6, Npy, H2bc24, Fth1, Nckap1, Rheb, Atp1a2, Actg1, Chl1, Selenof, Hnrnpc, Gm13430, Stmn2, Arl1, Synj1, Ttyh1,
Tuba1b, Mmd, Rprm, Gm5526, Prss23, H2bc4, Csnk1a1, Tma7, Gm4076, Tubb2b, Egr3, Park7, Gdi2, Nrn1, Tmem47, Map1lc3b, Ociad2, Scg3, Txn1, Mdh2, Mt1, Tuba4a, C330006P03Rik, Acvr1, Ppp2r1a,
Sparc, Syn2, Mllt11, Cycs, Trim2, Trnp1, Dbi, Chgb, Atp6v1c1, Prdx1, Nrcam, Trak2, Pgam1, Vdac1, Ndrg4, Ran, Cox5a, Ptn, Tubb5, Slc25a5, Zwint, Cops9, Large1, Tubb2a-ps2, Lynx1,
Slc5a3, Selenow, Itm2b, Kxd1, Mif, Hexb, Myh9, Gde1, Hax1, Frrs1l, Cd9, Vim, Fam107a, Morf4l1-ps1, Tubb2a, Basp1, Trf, Gabrb1, Penk, Gm14295, Slc16a1, Rgs5, Ctnnb1, Mt2, Gapdh,
Atp6v1b2, Ywhah, Pgk1, Hcfc1r1, Stum, Rps6-ps4, Dclk1, Ndufa3, Nnat, Slc25a4, Zfr, Tbca, Gm12481, Ppp1r3c, GM19420, Ubb-ps, Fam13c, Morf4l1, Cav2, Dynlrb1, Pls3, Snx3, Atp5mc3, Chchd10, Eef1a1,
Cox6b1, Ppia, Atxn10, Morf4l2, Uqcrb, Hmgcs1

Down-regulated or lower (293):
2610005L07Rik, 2900052N01Rik, 5031426D15Rik, Abi2, Aco2, Actr3, Adcy1, Ahi1, AI593442, Akr1a1, Aldoc, Ank3, Apoe, Arhgef25, Arpc1a, Atp2b1, Atp5f1a, Atp5pd, Atp6v1g2, Auts2, AV170656, AW492692, B830032F12, BB131085, BB184086,
BB259283, BC094435, Bex1, BF458407, BG064946, Bhlhe22, BI738328, BM938299, Hpca, Cacnb4, Cadm1, Calb1, Calm2, Calm3, Camk2a, Camk2b, Camk2n1, Camkk2, Camkv, Capza2, Ccnh, Ccni, Cct6a, Cdk14, Celf2,
Celf5, Chn1, Clk1, Cltc, Copg2os2, Cpeb4, Cpne6, Cpne7, Cpsf6, Crym, Cyfip2, Daam1, Dbp, Ddx5, Dgkz, Dlgap1, Dnm1, Dsp, Dynll2, Eef1b2, Eid1, Eif1, Eif4a2, Eif4h, Elmod1,
Eno2, Hlf, Etnk1, Fam171b, Fam81a, Fau, Fbxl16, Foxg1, Fut9, Gabarapl1, Gabra5, Gas5, Glrb, Glul, Gm10269, Gm10335, Gm12191, Gm16409, Gm2710, Gm4354, Gnai1, Gnaq, Gpd2, Gpi1, Gpm6a,
Gpm6b, Gria1, Gria2, Gria3, Grk3, Grm5, Gstm5, Gucy1b1, Hnrnpa2b1, Hnrnpa3, Hnrnpd, Hnrnpdl, Hnrnph1, Hnrnpk, Hnrnpu, Hspa12a, Id2, Ik, Itfg1, Itm2c, Itpka, Itpr1, Kalrn, Kbtbd11, Kifc2,
Lasp1, Ldhb, Limd2, Lrrn1, Lrrn3, Luc7l2, Luc7l3, Macf1, Maged1, Malat1, Mapk1, Mapk10, Mapre2, Marcksl1, Mast3, Mat2a, Matr3, Mef2a, Meg3, Megf9, Mfge8, Miat, Mobp, Mtfp1, Mycbp2,
Myt1l, Naca, Nap1l5, Nbea, Ndn, Ndufa5, Ndufs8, Ndufv1, Nedd4l, Neurod6, Nfia, Nptn, Nr1d2, Nrxn1, Nsg2, Nucks1, Ogfrl1, Olfm1, Opcml, Osbpl1a, Oxr1, Pabpn1, Pds5b, Pfdn5, Phactr1,
Pja1, Pja2, Pak1, Plpp3, Ccn3, Pnisr, Ppp1cb, Ppp3ca, Ppp3r1, Prdm8, Mbp, Prkcb, Prxl2a, Psip1, Ptk2b, Purb, R3hdm1, Rab2a, Rab6a, Rapgef2, Rasgef1a, Rasgrf1, Rbfox1, Rbm3, Rfx3,
Cck, Snurf, Rpl11, Rpl13, Rpl13a, Rpl14, Rpl14-ps1, Rpl17-ps10, Rpl17-ps9, Rpl21, Rpl23a, Rpl26, Rpl27a, Rpl3, Rpl31, Rpl31-ps17, Rpl35, Rpl37a, Rpl37rt, Rpl38, Rpl4, Rpl8, Rpl9, Rplp2, Rps10,
Rps11, Rps12, Rps15, Rps16-ps2, Rps19, Rps21, Rps24, Rps27a, Rps27rt, Rps28, Rps3a2, Rps7, Rps8, Rtn4, Ryr2, Scg5, Scn2a, Scn3b, Scn8a, Septin3, Serinc1, Serpini1, Sfpq, Sipa1l1, Skp1,
Slc12a5, Slc6a1, Snhg11, Snhg14, Sod1, Sort1, Sparcl1, Speg, Sptbn1, Srrm1, Srrm2, Srsf1, Srsf3, St6galnac5, Stmn1, Stxbp6, Sub1, Syt1, Syt16, Syt7, Tcf4, Tenm2, Thra, Tkt, Tmx4,
Tpi1, Tppp, Tra2b, Tspyl4, Ttc3, Tub, Unc80, Uqcrc2, Vbp1, Wbp11, Wdr6, Ywhae, Ywhaq, Ywhaz, Zbtb18, Zeb2, Zfp445, Zfp526
